Silenced gene: CGN
Species: Homo sapiens
Database: CM4AI KOLF21J CRISPRi Gene Perturbation Atlas, Harmonizome

Up-regulated genes (340):
PIGA, SPAG6, VCX3A, C11orf16, CSNK2A3, ASB4, CALR3, RASGRP3, PKP1, MYZAP, BLNK, ACTA2, SLC38A7, DUSP4, CNTN6, CAMK2A, ZMAT2, HORMAD2, FAT2, ANAPC2, EFCAB12, OR2A7, EFEMP2, CYP2C18, CEP89,
ADM5, UBN2, HTR4, IGF1, UHRF2, NPIPB8, ZNF420, FGF21, PGAP6, ELL3, BHLHA15, HS3ST6, FNBP4, SGCG, CYGB, F7, NXPH3, PNLDC1, CAPN11, MASP1, CFAP221, WFDC11, C11orf86, PMF1, SEMA3G,
ARHGEF33, CTSF, PRPH2, ZNF799, CFAP161, TMEM151A, DRC2, CALM2, REEP1, LRRC74A, GOLGA8T, HGF, PTH2R, ZNF699, ALS2CL, STK35, MUC20, NPAS4, GPR37L1, HARBI1, GPR62, C4orf54, GRK7, PLA2G4A, GOLGA6B,
HPD, TRIM31, G0S2, DNAL4, CEBPA, DCAF8L2, ZP3, CFAP92, GGTA1, WDR72, VSX2, ALS2, NCAN, ASCL3, UPP2, C1orf141, PCDHGA11, MYH3, GDPD5, ADGRB1, NUTM2G, NOTO, MATN3, OXCT2, BHMT,
FOXO3B, ZNF534, REELD1, TOMM6, SLCO1B1, GAGE10, TDRD1, HSPA4, NR1I2, PRR19, MGAM2, LRRCC1, USP40, PRB2, CD6, PABIR2, PRSS33, TSGA13, ZNF44, DENND5A, DDX60L, C10orf105, WSCD2, SIX2, SYNDIG1L,
BMX, CHRNA4, PPP1R15B, RPA4, ATP2B3, SP140L, NAA11, RAB27A, HSPA14, WFDC9, ABCA10, RAG1, TINCR, TRAF3IP3, SELENOT, CTXND2, ZNF701, NBPF10, RNF168, KMO, TPPP, GNGT2, PCDHGA4, TGM1, CIMAP1D,
RAMACL, IGSF23, NRG2, GHRH, GLDN, APBB3, MAFA, CMKLR1, PHTF1, ABCG2, MRPL49, PDE7B, ANKRD55, APOF, TMPRSS11D, GARIN6, ADGRD2, SAXO5, NEDD1, REX1BD, CLPSL1, KCNN4, ASCC2, ZFP36L2, GSTA5,
DRAM2, PCSK1, DCPS, SDHAF3, ADGRG3, SP110, SAMD5, GPAM, SHISA4, SCG2, THBD, UPK3BL2, OR5A1, TMEM190, ZMYND12, RASSF1, ACSL5, EBF4, ZNF813, ACSL6, ZNF835, B4GALT4, C1orf116, TMEM218, ORM1,
LINGO3, MMS22L, P2RY2, SLC5A1, SLC1A5, ARL8B, UBL4B, HCRT, ATOH8, FCER1G, HES4, SULT1A1, CCDC92, TSSK6, TANK, SIVA1, EVPLL, FAM86B1, TNFSF15, FGF4, UTS2R, TINAG, TFEB, OR52I2, CHRNA9,
DNAH8, ABCD1, SPOCD1, ERVW-1, ISM2, CD248, SLC26A1, ZNF606, TMEM233, SLC13A1, ROM1, SH2D6, GABRR3, LOXHD1, MCIDAS, FASTKD2, WFDC3, COL8A2, ZNF761, TM9SF4, LGALS14, MSC, EGR3, ULBP3, EHMT1,
PXT1, ACSBG2, TWIST1, EMCN, ZNF648, DHDH, ARMCX3, KCNRG, VEGFA, CLCN1, UNC13C, CGA, COL15A1, GMPS, CCDC93, CIMIP5, EPX, ZNF492, S100Z, GFI1B, SERPINB8, SLC6A18, KLHL26, POPDC3, ALDH1L1,
GIP, MYO1A, PITX3, LGALS7B, ZC3H11A, POLH, DDTL, TAS2R43, CHST2, H2AC15, CCDC82, CLEC1A, ALKAL1, PLEKHG4, INSM1, LRP10, IZUMO1, ARHGEF15, ATF7IP, NBPF3, TTLL2, POF1B, SLC51B, CUEDC1, PTGES3L,
WDR87, LIME1, ALAS2, PLGLB1, GOLGA8H, DYNAP, DRD1, CAGE1, NPHP3, MYL3, MEF2D, MTFR2, SLC12A6, ST3GAL4, SACK1E, RNF17, GUCY1B1, EMILIN3, PPP1R3G, DNAJC15, NOS3, MATN4, ANGPTL3, TSPAN32, LIF,
MGAT5B, CERKL, ANKRD37, AK3, CCNA1, MPL, TCTN2, ATG2B, PLA2G15, F10, DNAAF10, FBXO47, TTC32, KCNE2, CSNK2A2IP
